CRCGN015_MCF10A.TP53.M_24H:K17
Homo sapiens, Harmonizome dataset Carcinogenome Chemical Perturbation Carcinogenicity Signatures

isobutyraldehyde 33.93 um perturbation at 24 h in MCF10A.TP53.M (Carcinogenome)

Set type: small molecule perturbation
Association: gene-small molecule perturbation associations by differential expression of gene following small molecule perturbation
Measurement: gene expression by L1000 assay

Increased expression (29):
- CASP2 (caspase 2)
- PPP1R13B (protein phosphatase 1 regulatory subunit 13B)
- WDR7 (WD repeat domain 7)
- ZMIZ1 (zinc finger MIZ-type containing 1)
- HBA1 (hemoglobin subunit alpha 1)
- SNX11 (sorting nexin 11)
- RAB31 (RAB31, member RAS oncogene family)
- GPC1 (glypican 1)
- MTA2 (metastasis associated 1 family member 2)
- SSR3 (signal sequence receptor subunit 3)
- NFATC3 (nuclear factor of activated T cells 3)
- RBBP5 (RB binding protein 5, histone lysine methyltransferase complex subunit)
- BDH1 (3-hydroxybutyrate dehydrogenase 1)
- MDM4 (MDM4 regulator of p53)
- SATB1 (SATB homeobox 1)
- YTHDF1 (YTH N6-methyladenosine RNA binding protein F1)
- DENND2D (DENN domain containing 2D)
- TRAFD1 (TRAF-type zinc finger domain containing 1)
- PKIG (cAMP-dependent protein kinase inhibitor gamma)
- TBPL1 (TATA-box binding protein like 1)
- ABL1 (ABL proto-oncogene 1, non-receptor tyrosine kinase)
- RAP1GAP2 (RAP1 GTPase activating protein 2)
- EPN3 (epsin 3)
- SPRING1 (SREBF pathway regulator in golgi 1)
- IDH2 (isocitrate dehydrogenase (NADP(+)) 2)
- PRKAB1 (protein kinase AMP-activated non-catalytic subunit beta 1)
- IL22RA1 (interleukin 22 receptor subunit alpha 1)
- GRHL2 (grainyhead like transcription factor 2)
- TPD52L2 (TPD52 like 2)

Decreased expression (23):
- PARP2 (poly(ADP-ribose) polymerase 2)
- HMG20B (high mobility group 20B)
- ITFG1 (integrin alpha FG-GAP repeat containing 1)
- KRT14 (keratin 14)
- G3BP1 (G3BP stress granule assembly factor 1)
- PCCB (propionyl-CoA carboxylase subunit beta)
- THAP11 (THAP domain containing 11)
- GRWD1 (glutamate rich WD repeat containing 1)
- RALGDS (ral guanine nucleotide dissociation stimulator)
- MTERF3 (mitochondrial transcription termination factor 3)
- DUSP4 (dual specificity phosphatase 4)
- MAP4K4 (mitogen-activated protein kinase kinase kinase kinase 4)
- OSGEP (O-sialoglycoprotein endopeptidase)
- METTL3 (methyltransferase 3, N6-adenosine-methyltransferase complex catalytic subunit)
- DAZAP1 (DAZ associated protein 1)
- TRIB3 (tribbles pseudokinase 3)
- SUPT16H (SPT16 homolog, facilitates chromatin remodeling subunit)
- SPDL1 (spindle apparatus coiled-coil protein 1)
- GMFB (glia maturation factor beta)
- SLC2A14 (solute carrier family 2 member 14)
- METTL17 (methyltransferase like 17)
- BTAF1 (B-TFIID TATA-box binding protein associated factor 1)
- BRD7 (bromodomain containing 7)
